# BC-97-SZ42_0.01uM

Organism: Homo sapiens
Source: Harmonizome dataset NIBR DRUG-seq U2OS MoA Box Gene Expression Profiles
Set type: drug perturbation
Association: gene-drug perturbation associations by differential expression of gene following drug perturbation
Measurement: gene expression by RNA-seq

Dose=0.01uM, (R)-N-(3-methoxy-4-(4-methyl-1H-imidazol-1-yl)phenyl)-4-methyl-2-phenyl-2,3,4,5-tetrahydropyrido[3,2-f][1,4]oxazepin-8-amine, Known Gamma secretase modulator targeting PSEN2 (Novartis, 49820856)

Increased expression (1):
TMEM258

Link: https://pubchem.ncbi.nlm.nih.gov/compound/49820856
